# CPC008 HCC515 6H-ncgc00165199-01-10.0

Organism: Homo sapiens
Source: Enrichr library LINCS L1000 Chem Pert
Set type: genes differentially expressed after treatment with a drug or compound
Resource: https://clue.io/

Up-regulated or higher (54):
- ABI2 (abl interactor 2)
- ACAA2 (acetyl-CoA acyltransferase 2)
- ALDH9A1 (aldehyde dehydrogenase 9 family member A1)
- ALDOA (aldolase, fructose-bisphosphate A)
- ANGEL2 (angel homolog 2)
- ANKRA2 (ankyrin repeat family A member 2)
- ASPH (aspartate beta-hydroxylase)
- BTG1 (BTG anti-proliferation factor 1)
- C1orf116 (chromosome 1 open reading frame 116)
- CAMK2B (calcium/calmodulin dependent protein kinase II beta)
- CAPG (capping actin protein, gelsolin like)
- CAPN9 (calpain 9)
- CCND2 (cyclin D2)
- CEP104 (centrosomal protein 104)
- CLEC1B (C-type lectin domain family 1 member B)
- DICER1 (dicer 1, ribonuclease III)
- EI24 (EI24 autophagy associated transmembrane protein)
- EIF2B3 (eukaryotic translation initiation factor 2B subunit gamma)
- ENDOU (endonuclease, poly(U) specific)
- ETV2 (ETS variant transcription factor 2)
- FAH (fumarylacetoacetate hydrolase)
- FAM182B (family with sequence similarity 182 member B)
- GJB5 (gap junction protein beta 5)
- GNAI3 (G protein subunit alpha i3)
- GOLGA1 (golgin A1)
- HSPH1 (heat shock protein family H (Hsp110) member 1)
- IGHM (immunoglobulin heavy constant mu)
- INKA2 (inka box actin regulator 2)
- KIAA0753 (KIAA0753)
- KLHL35 (kelch like family member 35)
- KRT12 (keratin 12)
- KRT13 (keratin 13)
- MOG (myelin oligodendrocyte glycoprotein)
- MYC (MYC proto-oncogene, bHLH transcription factor)
- NACA (nascent polypeptide associated complex subunit alpha)
- NOP14-AS1 (NOP14 antisense RNA 1)
- NPHS1 (NPHS1 adhesion molecule, nephrin)
- NR0B1 (nuclear receptor subfamily 0 group B member 1)
- NR0B2 (nuclear receptor subfamily 0 group B member 2)
- NRF1 (nuclear respiratory factor 1)
- ODR4 (odr-4 GPCR localization factor homolog)
- P4HA2 (prolyl 4-hydroxylase subunit alpha 2)
- PARD3 (par-3 family cell polarity regulator)
- PGAM1 (phosphoglycerate mutase 1)
- PNP (purine nucleoside phosphorylase)
- PPP2R5D (protein phosphatase 2 regulatory subunit B'delta)
- RAD50 (RAD50 double strand break repair protein)
- SHTN1 (shootin 1)
- TAF1A (TATA-box binding protein associated factor, RNA polymerase I subunit A)
- TAF4 (TATA-box binding protein associated factor 4)
- TGFB2 (transforming growth factor beta 2)
- WASHC3 (WASH complex subunit 3)
- WNT7A (Wnt family member 7A)
- WSB2 (WD repeat and SOCS box containing 2)

Down-regulated or lower (84):
ACOT7, ACTR2, ADAMTS9, ADCY2, AGK, AKR1C1, AKR7A3, AQP1, ARHGAP15, ARHGEF17, ASMT, ATP2A3, ATP2C1, ATXN1, BCAT2, BLNK, BLOC1S1, CAPZB, CASP3, CCL5, CISD1, CLDN14, CLDN7, CRISP3, CRK,
CRY2, CRYGB, CRYGC, CTF1, DHRS2, DMAC2L, DNAJC4, DPY19L2P2, DUSP1, EHD1, ELF4, EMC7, EPS8, FAM149B1, FKBP4, FMO2, FUBP1, FUT9, GAR1, GATA3, GLRX, GNPDA1, GPAA1, HESX1, HNRNPL,
HROB, ITGB3, JMJD6, LITAF, LPGAT1, MST1R, MTCL1, NALF2, NPBWR2, NR2F6, NR4A3, PCM1, PHKB, PIP4K2A, PLEKHH3, PMP22, PMPCA, PNLIPRP2, PRR15L, PSMB10, RBPJ, RPL39L, RPN1, SASH3, SGF29,
SH3BP5, SMNDC1, ST3GAL6, TCERG1, TFAP2A, TFDP1, TMEM267, XBP1, ZNF148
